Set: alvespimycin-5210
Species: Homo sapiens
Database: Harmonizome dataset CMAP Signatures of Differentially Expressed Genes for Small Molecules
Set type: small molecule perturbation
Association: gene-small molecule associations by differential expression of gene following small molecule perturbation
Measurement: gene expression by microarray

Increased expression (100):
FGFR2, CXCR4, ABHD4, MDM2, EIF1AY, CUL7, SERPINH1, HSPA1A, HSPA4L, ABHD3, GAS7, MLLT11, DNAJB5, MBD2, TES, SOX9, DIP2C, PLCD1, SLC5A3, HMOX1, DIO2, OSGIN1, HSPH1, CCNG2, FCMR,
SRCAP, ABI2, NAP1L2, CR1, TUBA3C, PXN, PCDHGA8, IRS2, RFPL2, KLK6, DNAJB1, NF1, DHRS2, CD6, GEM, CYLD, HIKESHI, NPR3, RUSC2, MSX1, AR, EDRF1, RGS2, MS4A1, ADCY7,
HIPK2, FXR1, OSBPL1A, CSRP2, RFPL3, MKNK2, ZNF165, DUSP13B, CHRM3, CHORDC1, RABGGTB, DNAJB4, SLC7A11, SNCG, JAG1, BLZF1, ZNF419, CACYBP, OXTR, RCAN1, UCHL1, ADRA1D, PLEKHG3, ATF7IP, BAG2,
MICB, SH3BGR, PLA2G3, TPMT, ZNF350, P4HA2, HSPA1L, ADM, TNFSF9, NR6A1, CYP2C9, SORBS1, MAP3K13, PPP4R3B, ITGA8, BST2, DDIT4, DNAJA1, SENP6, ZNF227, HSPA6, S100A13, VLDLR, TBC1D19, PPID

Decreased expression (98):
ACKR3, ADGRA3, AEN, ANKRD36B, AOPEP, APOD, BCL9, BIK, BRAF, C1orf105, CAPG, CCNO, CDC42EP2, CEBPA, CFAP44, CFD, CGA, CISH, CTSK, CUL9, CYP1A1, CYP26A1, DNAAF2, DUSP8, E2F8,
EGLN2, EGR3, ERCC8, FZD4, GALK1, GALNT12, GFOD2, GLI3, GPR19, H2AC14, ID1, IER2, IFT20, IRX5, JUNB, KCNN4, KLF10, KLF11, LAMA3, LIG4, LINC00115, LRFN4, LZTR1, MOCS3, MTCL1,
MYC, NFKBIA, NRSN2, NUP42, NXT1, OPA3, P2RY2, PAGR1, PCF11, PLEKHO1, PMS1, POLR1G, PPP1R13L, PRKCD, PTCD2, PWP2, RAD54L2, RASSF1, RBM15B, RBM38, RECQL4, RGS16, RIGI, RNPEPL1, RPGR,
RRP1, RRS1, SCO2, SEMA4C, SETMAR, SLC12A9, SLC16A10, SLC25A23, SLC25A28, SLC26A6, SLC68A1, SMAD7, SPATA2L, STAG3L1, STRN, SYTL2, TAF4B, TFRC, TRPV1, WDR91, YEATS2, ZNF239, ZXDC
